Organism: Rattus norvegicus
Source: Enrichr library DrugMatrix
Set type: genes differentially expressed in rat or human cells and tissues after a compound
Resource: https://ntp.niehs.nih.gov/drugmatrix/

Up-regulated or higher (317):
Alad, Ube2b, Dram2, Rida, Tcp1, Vtn, Isca2, Tgoln2, Fkbp1a, Dhtkd1, Tat, Txndc12, Mtss1, Slc22a7, Smad5, Aldh3a2, Rpl10, Junb, Irf2bpl, Hprt1, Cmbl, Usp2, Map2k5, Os9, Idi1,
Klf15, Ndufa10l1, Nsdhl, Serping1, Gchfr, Gstm1, Dio1, Tram1, Cdh17, Mtarc2, Rpl6, Pnp, Tmem256, Enpep, Serpina10, Mfsd2a, Apoa1, Sult1a1, Tmem150a, Lipc, Slc22a1, Serpina11, Slc37a4, Cyb5a, Dpyd,
Rbp1, Mrps31, Lurap1l, Cyp2a2, Apoa2, Nipsnap3a, Fgf9, Hp, Acadm, Ppp1r3c, Aifm1, Rdh5, Cyp7a1, Cox7b, Enpp2, Tbca, Gdi2, Uba2, SULT1C1, Bsg, Ivd, Ang, Cdo1, Crmp1, Cops9,
Rnd2, Cpn1, Zfp354a, C5h1orf50, Adora3, Ece1, Npm1, Baat, Pah, Nherf1, Nit2, Mpst, Gclm, Mtus1, Nptxr, Hhex, Fgb, Ivns1abp, Calm2, Tsku, Sar1b, Mrpl16, Cyp1a2, Akr1c14, Msrb1,
Stard10, Wbp1l, Cyp2e1, Gsta2, Nlgn2, Cnn3, HSD3B, A2m, Prelid1, Sorbs1, Sertad1, Nr1d2, Cltc, Mrpl32, Klf9, Map4k3, Sds, Slc31a1, Cpt1a, Jade1, Pgrmc1, Psmb7, Cdc50a, C4bpa, Fetub,
Bri3, Cxcl1, Cyp51, Nr1i2, Tspan12, Slc38a2, Tmem14c, Vkorc1, Diaph1, Tob2, Psmb4, Lcat, Adra2b, Ephx2, Kdelr1, Zfp189, Eif2s1, Selenof, Rbis, Gjb1, Retreg1, Tarbp2, Herpud1, Sult1e1, Glul,
Hsd17b2, C5h1orf210, Lsr, F10, As3mt, Hmgb1, Erlin1, Retsat, Acadvl, Psmb3, Scarb1, Eci3, Per1, Ccl6, Faap24, Hspa8, Lrp11, Txndc15, Rab11a, Sephs1, Pnpla2, Serpind1, Ahcy, Hmga2, Uox,
Hmgcr, Ctsc, Lrpprc, Tmem223, Cfap20, Abcc2, Serpina3c, Dusp11, Ftcd, LOC679725, Zfp36, Uso1, Gadd45a, Rps17, Hnrnpm, Vegfa, C2, Dsp, Pecr, Hacl1, Fads1, Slc2a9, Azgp1, Cept1, Stmp1,
Scn4a, F5, Nedd4, Sc5d, Crym, Ugdh, Prdx4, Rps15, LOC120101643, Sdc2, UGT1A6, Mgat4b, Kat2b, Slc38a4, Slc25a10, Cnppd1, Cxcl9, Map3k12, Abcb11, Apcs, Churc1, Cdv3l1, Amacr, Luc7l2, Haao,
Rdh16, Pbld1, Prph, Asgr2, Myh9, LOC100125365, Psme1, Trak1, Eif4a1, Col18a1, Zeb1, Stat3, Nrbp2, Glod5, Klkb1, Gdf15, Ccdc126, Myadm, Msmo1, Cops4, Slc25a30, Serpina3n, Fads2, Lgals8, Scp2,
Slc25a25, Stat2, Prdx1, Dennd5a, Ppm1a, Hadhb, Aadat, Adh4, Fmo5, Grpel1, Pts, Pigr, Il6r, Slc25a33, Serpina3m, Cib2, Inhbe, Bnip3l, Sec23b, Enc1, Lamp2, Gnmt, Hmgcs1, Fmo1, Mbl1,
Slc2a2, Cela1, Emc3, Slc22a18, Ammecr1l, Fbp1, Gch1, Rcl1, Abhd2, Mpc1, Hao2, Cldn3, Ung, Nr0b2, Ubl3, Mgst1, Fmo3, RGD1565889, Ugt2b15, Proc, Cyp2c11, Slc38a3, Arl1, Cebpa, Inmt,
Khk, Srsf11, Ccs, Decr1, Use1, Slc27a2, Plg, Cyp3a18, Tns1, Rpl39, Zfp36l2, Canx, Agxt2, Slc10a1, Popdc2, Mat1a, Pck1

Down-regulated or lower (283):
Abhd17c, Abi1, Acaa1b, Acaa2, Acadl, Acat1, Acly, Acox2, Acsl4, Adh1c, Adipor2, Adsl, Agl, Ak3, Akr1d1, Alb, Aldh6a1, Anapc5, Ankrd13c, Apoc1, Apoe, Arap1, Arhgef19, Asic3, Atp5f1c,
Atp5f1d, Atp5mc1, Atp5mc3, Atp5pb, Atp5po, Atp6ap2, Avpr1a, Bckdhb, Bkgd, Bmal1, Bzw1, C1qbp, C4bpb, C9, Ca3, Carhsp1, Cavin3, Cbs, Ccdc47, Ccz1, Cd14, Cd302, Cd63, Cd74, Cdc42,
Cdh1, Ces1c, CES5, Cfl1, Chka, Chkb, Cideb, Cisd1, Clns1a, Clpx, Clybl, Comt, Coq3, Cox5a, Cp, Creld2, Csrp1, Cth, Cxcl12, Cxxc5, Cycs, Cyp2c22, Cyp2c6, Dcxr, Ddc,
Depp1, Dhrs1, Dnaaf9, Dnpep, Echs1, Eef1b2, Eef2, Ehhadh, Eif4g2, Enpp3, Erp29, Esd, Etfb, Etnk1, Fabp7, Fam98a, Fasn, Fbxo9, Fcgrt, Fkbp11, Fth1, G0s2, G6pc1, Gbe1, Gc,
Gck, Gckr, Gda, Ghdc, Glyatl2, Gsta3, Gstt3, H1f0, Hacd2, Hal, Hbs1l, Hebp1, Helz2, Herc4, Hibadh, Hmgn1, Hsbp1, Hspa5, Hspe1, Ibsp, Insig2, Ip6k1, Itih3, Itih4, Jkamp,
Kank1, Katnbl1, Kcna2, Kynu, Lamp1, Lamtor2, Ldha, Lgalsl, Lhpp, Litaf, Lman1, LOC685548, Lypla2, Macrod1, Manba, Manf, Marchf6, Me1, Mgat3, Micos10, Mif, Mogs, Mrpl11, Mrpl15, Mrpl17,
Mrpl41, Mrpl42, Mrpl45, Mrps12, Mrps16, Mrps24, Mrps35, Mrps5, Mrps7, Mtarc1, Mterf4, Napa, Naxd, Ndufa3, Ndufa5, Ndufb11, Ndufb5, Ndufb7, Ndufb8, Ndufs7, Nedd8, Nfe2l2, Nit1, Nme2, Notch2,
Nqo1, Nr1h3, Nr1h4, Nrep, Osgin1, Otc, P4hb, Pabir1, Pacc1, Parp16, Pccb, Pdia3, Pex5, Pgam1, Pgap6, Pgk1, Pgrmc2, Phb2, Phlda3, Plbd2, Plk2, Pmvk, Pnrc1, Pon1, Ppa1,
Prodh1, Prodh2, Psma4, Psma6, Psmc1, Psmc4, Psmd4, Psmg1, Pttg1ip, Pxmp2, Rab38, Rack1, Rarres2, Rbbp6, Rcbtb2, Rere, RGD1309362, RGD1561181, Rnaset2, Rnf8, Rpl10a, Rpl12, Rpl23, Rps10, Rps11,
Rps19, Rps3a, Rps8, Rrp7a, S100a16, Sccpdh, Selenbp1, Selenop, Selenow, Serp1, Serpini2, Sert1, Shfl, Shmt2, Slc34a2, Snw1, Sod1, Sod2, Sparc, Srd5a1, Ssna1, Ssx2ip, St3gal6, Stac3, Sub1,
Sult1b1, Sult2a1, Sumo3, Swi5, Tars1, Tceal9, Tfrc, Timm23, Timm8a1, Tln2, Tmed9, Tmem147, Tmem176a, Tpt1, Trnt1, Tsc22d1, Tspan31, Ttn, Tubb4b, Tyrobp, Ubl4a, Ubqln1, Upb1, Uqcrh, Urah,
Vamp4, Vdac2, Vdac3, Vps29, Wbp2, Wdr83os, Zfp36l1, Znrf1

Gene set: Doxycycline-14 mg/kg in Water-Rat-Liver-1d
